CPC015 SKB 24H-amsacrine-10.0
Homo sapiens, Enrichr library LINCS L1000 Chem Pert

Set type: genes differentially expressed after treatment with a drug or compound
Resource: https://clue.io/

Up-regulated or higher (66):
- ASAH1 (N-acylsphingosine amidohydrolase 1)
- FUT8 (fucosyltransferase 8)
- ELK4 (ETS transcription factor ELK4)
- GYS1 (glycogen synthase 1)
- ATG9A (autophagy related 9A)
- SPINK2 (serine peptidase inhibitor Kazal type 2)
- DSP (desmoplakin)
- CREBL2 (cAMP responsive element binding protein like 2)
- MTCL1 (microtubule crosslinking factor 1)
- CNOT4 (CCR4-NOT transcription complex subunit 4)
- CYP1A2 (cytochrome P450 family 1 subfamily A member 2)
- CDC42BPA (CDC42 binding protein kinase alpha)
- RUVBL1 (RuvB like AAA ATPase 1)
- P4HA2 (prolyl 4-hydroxylase subunit alpha 2)
- C2orf72 (chromosome 2 open reading frame 72)
- IGHM (immunoglobulin heavy constant mu)
- ZSWIM1 (zinc finger SWIM-type containing 1)
- PSTPIP2 (proline-serine-threonine phosphatase interacting protein 2)
- CACNB2 (calcium voltage-gated channel auxiliary subunit beta 2)
- BRCA2 (BRCA2 DNA repair associated)
- KRIT1 (KRIT1 ankyrin repeat containing)
- MMP1 (matrix metallopeptidase 1)
- NCR3 (natural cytotoxicity triggering receptor 3)
- CCHCR1 (coiled-coil alpha-helical rod protein 1)
- KAZN (kazrin, periplakin interacting protein)
- RAD50 (RAD50 double strand break repair protein)
- CREB3L1 (cAMP responsive element binding protein 3 like 1)
- HSPA1A (heat shock protein family A (Hsp70) member 1A)
- MAP2K2 (mitogen-activated protein kinase kinase 2)
- DUSP3 (dual specificity phosphatase 3)
- CEP135 (centrosomal protein 135)
- KLHL27 (kelch like family member 27)
- DDB2 (damage specific DNA binding protein 2)
- ASPN (asporin)
- NR1H2 (nuclear receptor subfamily 1 group H member 2)
- APOC4 (apolipoprotein C4)
- ZWILCH (zwilch kinetochore protein)
- DOCK9 (dedicator of cytokinesis 9)
- PTMA (prothymosin alpha)
- MTMR7 (myotubularin related protein 7)
- BBX (BBX high mobility group box domain containing)
- RRAGA (Ras related GTP binding A)
- ARID4B (AT-rich interaction domain 4B)
- ZSCAN5A (zinc finger and SCAN domain containing 5A)
- BCAT1 (branched chain amino acid transaminase 1)
- ASGR2 (asialoglycoprotein receptor 2)
- GMDS (GDP-mannose 4,6-dehydratase)
- CCDC177 (coiled-coil domain containing 177)
- ZSCAN2 (zinc finger and SCAN domain containing 2)
- ZSCAN18 (zinc finger and SCAN domain containing 18)
- PCK2 (phosphoenolpyruvate carboxykinase 2, mitochondrial)
- HS2ST1 (heparan sulfate 2-O-sulfotransferase 1)
- GYPA (glycophorin A (MNS blood group))
- CCDC15 (coiled-coil domain containing 15)
- CPNE6 (copine 6)
- BIRC5 (baculoviral IAP repeat containing 5)
- PNP (purine nucleoside phosphorylase)
- ARMH3 (armadillo like helical domain containing 3)
- SLC25A46 (solute carrier family 25 member 46)
- CASP6 (caspase 6)
- CBX8 (chromobox 8)
- POU3F2 (POU class 3 homeobox 2)
- ETHE1 (ETHE1 persulfide dioxygenase)
- BNIP3 (BCL2 interacting protein 3)
- IL21R (interleukin 21 receptor)
- TAF1A (TATA-box binding protein associated factor, RNA polymerase I subunit A)

Down-regulated or lower (105):
- ACAA2 (acetyl-CoA acyltransferase 2)
- ADAM17 (ADAM metallopeptidase domain 17)
- AGO1 (argonaute RISC component 1)
- AKR1C3 (aldo-keto reductase family 1 member C3)
- AMPD1 (adenosine monophosphate deaminase 1)
- AP1S2 (adaptor related protein complex 1 subunit sigma 2)
- APC2 (APC regulator of Wnt signaling pathway 2)
- APRT (adenine phosphoribosyltransferase)
- ARHGAP35 (Rho GTPase activating protein 35)
- ARHGEF16 (Rho guanine nucleotide exchange factor 16)
- ATG3 (autophagy related 3)
- ATP6V0A1 (ATPase H+ transporting V0 subunit a1)
- BAD (BCL2 associated agonist of cell death)
- BCLAF1 (BCL2 associated transcription factor 1)
- BMP3 (bone morphogenetic protein 3)
- BTD (biotinidase)
- C1RL (complement C1r subcomponent like)
- C2CD2L (C2CD2 like)
- CACNB1 (calcium voltage-gated channel auxiliary subunit beta 1)
- CASP1 (caspase 1)
- CBFA2T2 (CBFA2/RUNX1 partner transcriptional co-repressor 2)
- CCDC25 (coiled-coil domain containing 25)
- CCDC33 (coiled-coil domain containing 33)
- CD164 (CD164 molecule)
- CD53 (CD53 molecule)
- CD55 (CD55 molecule (Cromer blood group))
- CDH11 (cadherin 11)
- CDH6 (cadherin 6)
- CDKL3 (cyclin dependent kinase like 3)
- CEND1 (cell cycle exit and neuronal differentiation 1)
- CHERP (calcium homeostasis endoplasmic reticulum protein)
- CHMP3 (charged multivesicular body protein 3)
- CILP (cartilage intermediate layer protein)
- COPZ2 (coat protein complex I subunit zeta 2)
- COX7A2 (cytochrome c oxidase subunit 7A2)
- COX7B (cytochrome c oxidase subunit 7B)
- CPNE3 (copine 3)
- CRB1 (crumbs cell polarity complex component 1)
- CRYZ (crystallin zeta)
- CSGALNACT2 (chondroitin sulfate N-acetylgalactosaminyltransferase 2)
- CTSS (cathepsin S)
- DECR2 (2,4-dienoyl-CoA reductase 2)
- DENND2D (DENN domain containing 2D)
- DMRT1 (doublesex and mab-3 related transcription factor 1)
- DTNA (dystrobrevin alpha)
- EGFR (epidermal growth factor receptor)
- EIF2S2 (eukaryotic translation initiation factor 2 subunit beta)
- EXT1 (exostosin glycosyltransferase 1)
- FBXO9 (F-box protein 9)
- FNDC4 (fibronectin type III domain containing 4)
- FRMPD4 (FERM and PDZ domain containing 4)
- GDPD5 (glycerophosphodiester phosphodiesterase domain containing 5)
- GGA2 (golgi associated, gamma adaptin ear containing, ARF binding protein 2)
- GORASP2 (golgi reassembly stacking protein 2)
- HAVCR1 (hepatitis A virus cellular receptor 1)
- HAX1 (HCLS1 associated protein X-1)
- HEY1 (hes related family bHLH transcription factor with YRPW motif 1)
- HNRNPL (heterogeneous nuclear ribonucleoprotein L)
- HTT (huntingtin)
- ICA1 (islet cell autoantigen 1)
- IDH3A (isocitrate dehydrogenase (NAD(+)) 3 catalytic subunit alpha)
- IFT81 (intraflagellar transport 81)
- IGFBP2 (insulin like growth factor binding protein 2)
- IKBKB (inhibitor of nuclear factor kappa B kinase subunit beta)
- IKBKE (inhibitor of nuclear factor kappa B kinase subunit epsilon)
- IL22RA1 (interleukin 22 receptor subunit alpha 1)
- IQGAP1 (IQ motif containing GTPase activating protein 1)
- IREB2 (iron responsive element binding protein 2)
- IRF1 (interferon regulatory factor 1)
- ISG20 (interferon stimulated exonuclease gene 20)
- KRT10 (keratin 10)
- L1CAM (L1 cell adhesion molecule)
- L1TD1 (LINE1 type transposase domain containing 1)
- LCOR (ligand dependent nuclear receptor corepressor)
- LILRB2 (leukocyte immunoglobulin like receptor B2)
- LINC03124 (long independently transcribed non-coding RNA 3124)
- LRFN4 (leucine rich repeat and fibronectin type III domain containing 4)
- MAP1LC3C (microtubule associated protein 1 light chain 3 gamma)
- MAP9 (microtubule associated protein 9)
- NENF (neudesin neurotrophic factor)
- NOAZFP (nucleolar atypical zinc finger)
- NPAS2 (neuronal PAS domain protein 2)
- NPFFR1 (neuropeptide FF receptor 1)
- NPHS1 (NPHS1 adhesion molecule, nephrin)
- NPHS2 (NPHS2 stomatin family member, podocin)
- NPRL3 (NPR3 like, GATOR1 complex subunit)
- NR4A3 (nuclear receptor subfamily 4 group A member 3)
- NRF1 (nuclear respiratory factor 1)
- NUP133 (nucleoporin 133)
- NUP98 (nucleoporin 98 and 96 precursor)
- P2RY14 (purinergic receptor P2Y14)
- P2RY2 (purinergic receptor P2Y2)
- PDE4DIP (phosphodiesterase 4D interacting protein)
- PLK1 (polo like kinase 1)
- PPAT (phosphoribosyl pyrophosphate amidotransferase)
- PPP2R3C (protein phosphatase 2 regulatory subunit B''gamma)
- PPP4C (protein phosphatase 4 catalytic subunit)
- RBCK1 (RANBP2-type and C3HC4-type zinc finger containing 1)
- RELB (RELB proto-oncogene, NF-kB subunit)
- RETREG2 (reticulophagy regulator family member 2)
- RGS10 (regulator of G protein signaling 10)
- SPDL1 (spindle apparatus coiled-coil protein 1)
- STX1A (syntaxin 1A)
- SUB1 (SUB1 regulator of transcription)
- TESK1 (testis associated actin remodelling kinase 1)
